# pridinol-7214

Organism: Homo sapiens
Source: Harmonizome dataset CMAP Signatures of Differentially Expressed Genes for Small Molecules
Set type: small molecule perturbation
Association: gene-small molecule associations by differential expression of gene following small molecule perturbation
Measurement: gene expression by microarray

Increased expression (99):
- ABCC2 (ATP binding cassette subfamily C member 2)
- ACAA2 (acetyl-CoA acyltransferase 2)
- ALDOAP2 (ALDOA pseudogene 2)
- ATOSB (atos homolog B)
- ATXN3 (ataxin 3)
- BCL11B (BCL11 transcription factor B)
- BMP8A (bone morphogenetic protein 8a)
- BRF1 (BRF1 general transcription factor IIIB subunit)
- BRME1 (break repair meiotic recombinase recruitment factor 1)
- BTF3P11 (basic transcription factor 3 pseudogene 11)
- CA5BP1 (carbonic anhydrase 5B pseudogene 1)
- CBFA2T2 (CBFA2/RUNX1 partner transcriptional co-repressor 2)
- CD52 (CD52 molecule)
- COL14A1 (collagen type XIV alpha 1 chain)
- CTAG2 (cancer/testis antigen 2)
- CYP4F2 (cytochrome P450 family 4 subfamily F member 2)
- DAAM2 (dishevelled associated activator of morphogenesis 2)
- DCX (doublecortin)
- DDX6 (DEAD-box helicase 6)
- DIAPH2 (diaphanous related formin 2)
- DNAJC28 (DnaJ heat shock protein family (Hsp40) member C28)
- DPF1 (double PHD fingers 1)
- EIF1AY (eukaryotic translation initiation factor 1A Y-linked)
- EIF3F (eukaryotic translation initiation factor 3 subunit F)
- EML1 (EMAP like 1)
- EYA3 (EYA transcriptional coactivator and phosphatase 3)
- FBLN1 (fibulin 1)
- FCAR (Fc alpha receptor)
- FCN2 (ficolin 2)
- GAD1 (glutamate decarboxylase 1)
- GAMT (guanidinoacetate N-methyltransferase)
- GRK5 (G protein-coupled receptor kinase 5)
- GRM8 (glutamate metabotropic receptor 8)
- HLCS (holocarboxylase synthetase)
- ICOSLG (inducible T cell costimulator ligand)
- IFIH1 (interferon induced with helicase C domain 1)
- IFT122 (intraflagellar transport 122)
- INPP5B (inositol polyphosphate-5-phosphatase B)
- ITM2C (integral membrane protein 2C)
- KANSL3 (KAT8 regulatory NSL complex subunit 3)
- KLF9 (KLF transcription factor 9)
- KSR1 (kinase suppressor of ras 1)
- LEF1 (lymphoid enhancer binding factor 1)
- LLGL1 (LLGL scribble cell polarity complex component 1)
- LRRN3 (leucine rich repeat neuronal 3)
- LSM14B (LSM family member 14B)
- MAPK8 (mitogen-activated protein kinase 8)
- MEFV (MEFV innate immunity regulator, pyrin)
- MIIP (migration and invasion inhibitory protein)
- MNDA (myeloid cell nuclear differentiation antigen)
- MS4A1 (membrane spanning 4-domains A1)
- MYOZ2 (myozenin 2)
- NDUFB7 (NADH:ubiquinone oxidoreductase subunit B7)
- NFKBIB (NFKB inhibitor beta)
- NPR2 (natriuretic peptide receptor 2)
- NPR3 (natriuretic peptide receptor 3)
- OPRPN (opiorphin prepropeptide)
- PAX5 (paired box 5)
- PCGF3 (polycomb group ring finger 3)
- PEX5 (peroxisomal biogenesis factor 5)
- PHLDB1 (pleckstrin homology like domain family B member 1)
- PIN1P1 (peptidylprolyl cis/trans isomerase, NIMA-interacting 1 pseudogene 1)
- PLEKHO2 (pleckstrin homology domain containing O2)
- PLK4 (polo like kinase 4)
- PMS2P3 (PMS1 homolog 2, mismatch repair system component pseudogene 3)
- PRB1 (proline rich protein BstNI subfamily 1)
- PRDX2 (peroxiredoxin 2)
- RARRES2 (retinoic acid receptor responder 2)
- RIMBP2 (RIMS binding protein 2)
- RPGR (retinitis pigmentosa GTPase regulator)
- RPS14 (ribosomal protein S14)
- S100A7 (S100 calcium binding protein A7)
- S100A8 (S100 calcium binding protein A8)
- SAP30 (Sin3A associated protein 30)
- SDC3 (syndecan 3)
- SIT1 (signaling threshold regulating transmembrane adaptor 1)
- SLC39A9 (solute carrier family 39 member 9)
- SLC45A2 (solute carrier family 45 member 2)
- SOAT2 (sterol O-acyltransferase 2)
- SORBS3 (sorbin and SH3 domain containing 3)
- SPAG8 (sperm associated antigen 8)
- SPOCK3 (SPARC (osteonectin), cwcv and kazal like domains proteoglycan 3)
- SSPN (sarcospan)
- STAG3L4 (STAG3 cohesin complex component like 4 (pseudogene))
- STXBP6 (syntaxin binding protein 6)
- TAPBPL (TAP binding protein like)
- THSD7A (thrombospondin type 1 domain containing 7A)
- TMPRSS3 (transmembrane serine protease 3)
- TMT1A (thiol methyltransferase 1A)
- TPMT (thiopurine S-methyltransferase)
- TRIM2 (tripartite motif containing 2)
- TRPC1 (transient receptor potential cation channel subfamily C member 1)
- TRPV4 (transient receptor potential cation channel subfamily V member 4)
- WDR55 (WD repeat domain 55)
- XDH (xanthine dehydrogenase)
- YIF1B (Yip1 interacting factor homolog B, membrane trafficking protein)
- ZMIZ2 (zinc finger MIZ-type containing 2)
- ZNF329 (zinc finger protein 329)
- ZZEF1 (zinc finger ZZ-type and EF-hand domain containing 1)

Decreased expression (100):
- ALDH1A3 (aldehyde dehydrogenase 1 family member A3)
- ARHGAP19 (Rho GTPase activating protein 19)
- BCL9 (BCL9 transcription coactivator)
- C14orf132 (chromosome 14 open reading frame 132)
- CADPS2 (calcium dependent secretion activator 2)
- CAMKMT (calmodulin-lysine N-methyltransferase)
- CCNO (cyclin O)
- CCZ1B (CCZ1B vacuolar protein trafficking and biogenesis associated)
- CDK3 (cyclin dependent kinase 3)
- CEP131 (centrosomal protein 131)
- CHKB (choline kinase beta)
- CIDEC (cell death inducing DFFA like effector c)
- CLN6 (CLN6 transmembrane ER protein)
- COCH (cochlin)
- CRYL1 (crystallin lambda 1)
- CSK (C-terminal Src kinase)
- CTDNEP1 (CTD nuclear envelope phosphatase 1)
- DAAM1 (dishevelled associated activator of morphogenesis 1)
- EIF5A2 (eukaryotic translation initiation factor 5A2)
- ELMO3 (engulfment and cell motility 3)
- EPB41L5 (erythrocyte membrane protein band 4.1 like 5)
- EPPK1 (epiplakin 1)
- FAN1 (FANCD2 and FANCI associated nuclease 1)
- FBXO3 (F-box protein 3)
- FBXW7 (F-box and WD repeat domain containing 7)
- FHIP2B (FHF complex subunit HOOK interacting protein 2B)
- FKBP14 (FKBP prolyl isomerase 14)
- FRAT1 (FRAT regulator of Wnt signaling pathway 1)
- FZD2 (frizzled class receptor 2)
- H2AJ (H2A.J histone)
- HIRA (histone cell cycle regulator)
- ID3 (inhibitor of DNA binding 3)
- IGFLR1 (IGF like family receptor 1)
- IL15RA (interleukin 15 receptor subunit alpha)
- IREB2 (iron responsive element binding protein 2)
- IRX4 (iroquois homeobox 4)
- KATNIP (katanin interacting protein)
- KCNN4 (potassium calcium-activated channel subfamily N member 4)
- KLF11 (KLF transcription factor 11)
- KMT5A (lysine methyltransferase 5A)
- LAMA3 (laminin subunit alpha 3)
- LHX6 (LIM homeobox 6)
- LIN7B (lin-7 cell polarity scaffold B)
- LNPEP (leucyl and cystinyl aminopeptidase)
- LRFN3 (leucine rich repeat and fibronectin type III domain containing 3)
- LRRC20 (leucine rich repeat containing 20)
- LYPD1 (LY6/PLAUR domain containing 1)
- MANBA (mannosidase beta)
- MAP3K5 (mitogen-activated protein kinase kinase kinase 5)
- MAST3 (microtubule associated serine/threonine kinase 3)
- MB (myoglobin)
- MCOLN3 (mucolipin TRP cation channel 3)
- MEX3C (mex-3 RNA binding family member C)
- MORC3 (MORC family CW-type zinc finger 3)
- MXD3 (MAX dimerization protein 3)
- NCAM2 (neural cell adhesion molecule 2)
- NR1H3 (nuclear receptor subfamily 1 group H member 3)
- NUP42 (nucleoporin 42)
- OAS3 (2'-5'-oligoadenylate synthetase 3)
- ORAI3 (ORAI calcium release-activated calcium modulator 3)
- PAQR3 (progestin and adipoQ receptor family member 3)
- PDE12 (phosphodiesterase 12)
- PIP5K1C (phosphatidylinositol-4-phosphate 5-kinase type 1 gamma)
- PLD2 (phospholipase D2)
- PLEC (plectin)
- POLR3F (RNA polymerase III subunit F)
- PP14571
- RAB5B (RAB5B, member RAS oncogene family)
- RASAL1 (RAS protein activator like 1)
- RBL1 (RB transcriptional corepressor like 1)
- RFNG (RFNG O-fucosylpeptide 3-beta-N-acetylglucosaminyltransferase)
- RHBDF2 (rhomboid 5 homolog 2)
- RHPN1-AS1 (RHPN1 antisense RNA 1)
- RNF31 (ring finger protein 31)
- SCAI (suppressor of cancer cell invasion)
- SCMH1 (Scm polycomb group protein homolog 1)
- SCUBE2 (signal peptide, CUB domain and EGF like domain containing 2)
- SEMA4D (semaphorin 4D)
- SGMS1 (sphingomyelin synthase 1)
- SIK1 (salt inducible kinase 1)
- SIRT6 (sirtuin 6)
- SLC20A2 (solute carrier family 20 member 2)
- SLC35C1 (solute carrier family 35 member C1)
- SLC38A10 (solute carrier family 38 member 10)
- SLC9A1 (solute carrier family 9 member A1)
- TAP1 (transporter 1, ATP binding cassette subfamily B member)
- TEAD1 (TEA domain transcription factor 1)
- TLE5 (TLE family member 5, transcriptional modulator)
- TM7SF3 (transmembrane 7 superfamily member 3)
- TMC5 (transmembrane channel like 5)
- TRAF2 (TNF receptor associated factor 2)
- TRMT2A (tRNA methyltransferase 2A)
- TUBGCP5 (tubulin gamma complex component 5)
- TXLNA (taxilin alpha)
- XYLT2 (xylosyltransferase 2)
- ZFAND3 (zinc finger AN1-type containing 3)
- ZMYM1 (zinc finger MYM-type containing 1)
- ZNF205 (zinc finger protein 205)
- ZNF586 (zinc finger protein 586)
- ZNF652 (zinc finger protein 652)
